Set: CRCGN015_MCF10A_48H:G15
Species: Homo sapiens
Database: Harmonizome dataset Carcinogenome Chemical Perturbation Carcinogenicity Signatures
Description: tanespimycin 1.11 um perturbation at 48 h in MCF10A (Carcinogenome)
Set type: small molecule perturbation
Association: gene-small molecule perturbation associations by differential expression of gene following small molecule perturbation
Measurement: gene expression by L1000 assay

Increased expression (1000):
GPR162, DLK1, GIT1, PICK1, VPS11, CCDC71, LGI2, PIP5K1C, CCDC86, B3GAT1, FKBP6, CLBA1, ZNF444, TFAP4, DNAH7, ACVR2B, CCDC9, CNNM2, INHBC, ACSM5, WRNIP1, PLAG1, BRS3, PRH1-TAS2R14, CPLX3,
GAL3ST4, SHC2, UNC13A, SHFL, CUL7, MADD, ZNF175, SDK2, ANKRD44, MAT1A, MOCS1, CALCOCO1, TRIM49D2, NAXD, ADCYAP1R1, KCNJ6, TRPM2, ART4, GRM6, CFAP69, SYP, ZNRF2, HMX1, PYHIN1, USP19,
SV2A, CYP2A13, TBC1D17, TRPV5, PSME3IP1, CHST8, GLI1, TRPV6, MAGEL2, SIGLEC5, SRCAP, KIAA0319, AIPL1, HAO1, PHF1, ADAM30, VRTN, ZBTB39, KRT32, UNC5C, GOLGA6B, KIR3DL3, HOXC11, SAMD14, ADAM21,
SNAPC2, ZNF26, PKDREJ, TUBA8, SLC8A2, PDE1C, CCDC169-SOHLH2, SERPINA10, EVX1, COLEC10, CYP11B2, S1PR2, PCID2, ATP1B2, TAS2R4, CELF3, PPP1R9A, ABCG4, SLC30A3, BBS9, CPNE7, HOXA3, G6PC2, C3AR1, MSANTD2,
ZBTB44, SPINT4, ZNF507, KIFC3, CHST4, NMBR, CNMD, MAPK8IP2, SHC3, NHLH1, STARD8, WASHC5, VAC14, FARP1, LRRC32, ARID5A, NPY4R2, PROZ, NOX5, CNGA1, OBI1, LEFTY1, CLEC5A, ACKR5, FLRT1,
KCNA4, FSHB, ASIC1, CCL16, RANBP3, TMC7, TAS2R13, SIK2, EEF1AKMT4-ECE2, HMGXB3, PCDHGB5, OR5I1, GPATCH3, RDH16, KIAA1614, CAB39L, STXBP5L, SNTG1, IFFO1, ELAVL3, SCN4A, RASA4B, CIC, OR10H3, HOXB3,
PLGLB2, SLC15A3, NALF2, CNPY4, TAAR2, MYO16, ACAD10, ERCC3, ADGRD2, ZC4H2, PWWP3A, GNB3, MS4A5, ZIC3, CETN1, MKS1, CCDC28A, ZBTB22, SAMSN1, ANKRD34C, HTR1E, GJC2, HSF4, BZW2, CABP5,
ISYNA1, TRHDE, EHMT2, KCNV1, PREX2, BICRA, ODAD2, CCDC92, IKZF2, HAND2, GFER, DNAI4, ST8SIA5, NXF3, CHRM2, WSCD1, GPR21, OR7C2, EFR3B, SLC10A1, PLA2G15, SALL2, MPPED1, NYX, DMWD,
GRM5, SLC1A6, SEMA7A, SPATA6L, PPP2R2B, CLCN1, AQP8, SEMA6B, P4HTM, HOXC5, AMT, RAX, TBX4, CNTNAP3B, DIPK2B, REEP2, TMEM143, TRIM66, AMN, TSHB, GTF2IRD2B, MOSPD3, ZNF787, ONECUT1, ARHGEF7,
CDH20, DPF1, EPB41L5, ARMCX5-GPRASP2, MPP2, GPATCH2L, SLC17A2, SLC9A5, IQSEC2, RNF122, GHR, TRIM62, POU6F1, OR12D2, ARHGAP33, PDE1B, PARD6A, NUCB2, PHC1, GRAP2, PTP4A3, TRANK1, KIF5A, MUC3B, SALL1,
PEX5L, GRIN2A, CLDN6, ZNF221, GRTP1, NCR2, PLEKHO2, CLEC4M, ZNF446, LRRTM2, CLDN8, SEMA6D, EFCAB6, DNAH6, KLRD1, TAS2R16, SMARCD1, TCEA2, PDE6A, PVRIG, ZNF205, KCNJ5, KRT83, SARM1, TYROBP,
RCBTB2, GNL1, CT55, FAM131B, OR7A5, TLN2, OR7C1, MAP6D1, GPR85, RASA3, SLC6A1, RDH8, GJD2, ADCYAP1, ZNF629, AMBP, FUZ, NANOS1, TBX6, AP5Z1, ZNF358, ATF7, UGT2B10, HYDIN, GPR63,
PAMR1, NEUROD6, PRSS16, SPTBN4, MS4A2, F9, OR3A3, MYCT1, KCNJ9, DUSP8, FAM110A, ZNF574, ADAM20, RNPEPL1, TAF1C, EFNB3, POU4F2, CDK3, PCDHB1, EDC4, RAB26, KCNK10, KLHDC3, CCDC82, CACNA1B,
ARMCX4, TJAP1, CRYGB, CD101, GFM1, SLC38A4, DCC, KCNA10, BAAT, VWA5A, CBX7, CYSLTR2, TMPRSS5, CPLX2, MYRIP, TRIM11, PTPN7, PHAF1, GRIN2B, SPTBN5, OR7A17, AGTR2, PTPRD, ABCB11, ZSWIM8,
SORCS3, DPP6, TAS2R8, CELA2B, GUSB, PNMA3, SSTR3, CD80, FRY, PRKCG, REM1, KCND1, ATF7IP2, RNF25, KDM8, MIER2, IFNW1, TTPA, ARAP1, GPRIN2, RNASET2, TERT, SPIN2A, PDCD1, RRH,
IL25, ZNF225, HABP4, BCORL1, KRTAP5-3, BHMT, LRCH1, HRH3, RGS6, DDAH1, GPR45, FGF14, REC8, FGF23, ZNF667, UPK1A, IFNA16, SMIM40, NHERF4, PACSIN3, GNAT1, CA5A, ADH1A, CACNG2, KCNB1,
THRB, PAX1, ADAP1, MYO1F, CLEC4E, CES3, GFRA4, IL36A, RING1, SIX6, SLC28A1, DRC3, PHF8, DNAH2, ORAI2, OR1E2, EYA3, GEMIN7, MTCH1, NPPA, SERPIND1, SLC24A4, SLC9A3, ITIH1, B3GALT1,
HTR6, IRF2BP1, SNPH, PACSIN1, TMEM94, TCF15, LIM2, SEC14L5, SIGLEC6, FAM117A, TMEM212, MED9, NALF1, MMP27, DRC4, IQSEC3, LRRK1, APBB1, PRR36, KLHL26, ZNF154, KCNAB3, KCNMB4, YJU2, IFNA10,
NRIP3, RBM15B, CRYBB1, NEIL1, DOC2A, PTGIR, LOC128966601, BICRAL, PBX2, MASP2, SLC12A9, SLC14A2, RORC, ECHDC2, TNFSF12, SYT13, NTN3, HRH4, CPSF4, SOX3, LFNG, PPFIA3, SRF, RAB20, DRP2,
EFEMP2, GPRASP1, NXPH3, ZNF646, CUX2, PTPRS, PGLYRP4, KIR2DS2, CAMK2B, PCDHA3, BAHD1, EDN2, LRRN2, FN3K, GBX1, AGK, CNTN2, VTCN1, CD8A, RFX3, PIBF1, SHOX, TEX15, OR2H1, FEV,
TRMT9B, ZNF671, ADAM2, C8A, NANOS3, CEP162, MORN1, NLGN3, PCDHB6, FLOT1, NXF2B, CHRD, ADH6, ARHGEF10L, GPR31, MTSS2, CTAGE1, CCDC106, TEK, LHB, PGM5, CST8, GABRB2, PILRA, TRMT61A,
NFASC, SUGP1, CHST1, TPPP, HUNK, AFF2, SLC2A4, OR1D2, SLC6A12, N4BP3, OR1A1, KIR2DL5A, KCTD17, CEP41, CFB, RAB43, SLCO1A2, CHRNA10, FGF5, P3H3, KIR2DS4, PLA2G6, TTC17, INSL5, NGF,
ARHGEF9, ZNF222, ZNF197, PCDHB8, ZIM3, GRK1, TBKBP1, NCR3, SMPD4, ZNF385D, NXPH4, TTLL4, SYNGR3, CHD9NB, TF, TNFRSF13B, ASGR1, SLC2A10, POMC, GABRQ, FAH, ARVCF, TMEM8B, NFKBIL1, ZNF548,
ARPIN-AP3S2, CCR1, NR6A1, CCDC181, KCNA1, GML, ADGRF1, SCN8A, OR2S2, LLGL1, GHRH, ZPBP, NEU2, PRMT7, CHST12, CDH22, WDR19, MADCAM1, PADI2, FOXH1, B4GALNT1, WHRN, PLCH2, ETV7, NEURL1,
LINC02210-CRHR1, GHRHR, TGFB3, SLC22A17, FOXJ1, CEACAM4, COL9A2, PRSS23, PCDHA10, MAP3K12, AGAP1, HIF3A, KLK15, VPS33A, TRIM49B, PCDHGA10, ARID3B, RAPGEF1, CCDC57, ASCL3, CATSPERH, CD300A, ZNF835, NAXE, PMFBP1,
BBC3, RHEX, GPX5, SEPTIN4, FSTL4, UBQLN2, GRIP2, FKRP, MEF2D, CCDC33, GRM7, NEUROD2, STON1-GTF2A1L, AMOT, YBX2, IFNA13, DIAPH3, KRT33B, KIAA1549L, SSBP3, ZNF701, PTGS1, GPR176, EML1, PCDHB13,
OTOR, CTF1, ALDH8A1, NOTCH4, OR12D3, ANKS1B, RBPJL, SLC22A13, GDF2, GNRHR, PDE4A, ABCB9, RFPL3, OR2W1, RGSL1, ZNF136, ZNF514, CES1, SIRT6, RBM4B, PTCRA, TRPM4, NCAPH2, LBP, DOK5,
SCN1B, FABP2, FBLN2, HOXA2, ZNF219, FOXJ2, VSX1, PTAFR, SLC2A14, KEAP1, PCDHGA9, ATOH1, CTXND1, PLA2G4C, HTR1A, CCDC30, FAM110D, DCP1A, CRTC1, CYP26A1, CARD14, GABRA4, PIK3R5, ZNF821, OR1G1,
ZNF74, DNAJA4, SRD5A2, CCL15, GPR132, DTNB, GTF2F1, CYP2C19, BTNL2, FAM174B, PLEK, N4BP2L1, RADX, PRDM14, SERPINF2, FSCN3, ADAMTS7, POLM, PLA2R1, MXRA5, PHYHIP, KIF17, ST8SIA3, CFHR3, NOX1,
SAP130, LPA, HOXA4, DNAAF1, ZNF133, NDST2, TRAPPC14, KIF25, MAD2L1BP, CNGB1, B3GALT4, ZMIZ2, CYP2C8, MATK, RGL2, SLC17A7, ALX3, TPP2, KRT38, VPS50, CRIPTO3, S1PR5, SPEG, LOC124903372, DAGLA,
TPSAB1, PRKACG, ANKMY2, PHLDB1, NRSN2, CPNE2, GAGE1, MAGEH1, OSGIN1, HCFC1, NCR1, NPFF, SMOX, COL6A2, MTHFSD, VCY1B, SMIM41, FPR3, AGBL2, ERO1B, CYP2A6, ATG16L1, RANBP10, CASP10, NPHP4,
ITGB3, NDST3, ANGPTL2, GIPR, FGD2, AKAP5, FGF7, KLF12, POLR2C, TRIM13, TBC1D30, BEGAIN, NOX4, CRY2, SHOX2, OR7E24, ACSM3, RARG, SLC2A3, MAPK10, PTPRR, CCDC177, MAP3K19, CPLANE2, PCNX2,
IL19, ADAM18, MAGIX, TRPM8, CITED1, SACK1E, KIF3B, NPHS1, HCN2, PRR7, IL5RA, SLC29A3, CCL7, NPHP1, LOC102725023, CP, SEC31B, GYS2, ACVR2A, LGALS13, BTBD8, KCNQ1, ZNF613, MYO15A, COL11A2,
FASLG, FICD, ZBTB3, RIC3, LZTR1, OPRK1, TET3, DAO, SYN2, HAP1, SUPT6H, RUNX1T1, GLP1R, OR52A1, SLC1A2, SHCBP1L, PCYT1B, TNN, MEGF8, ASGR2, PCCA, CEP164, FGR, LHX3, FCGR2B,
CNTLN, DRD5, TPSD1, APOL5, ENTPD1, PAX4, LRRC15, TBX5, RNF128, CCL4, RIMS1, ZFP91, TCEANC2, TRPA1, NIPSNAP3B, HPSE2, NRXN3, CBLN1, BSN, VPS37C, ZNF157, CIBAR1, KCNJ2, IFNA7, AAK1,
NNAT, ZNF506, ANKH, CDC16, RNASE6, ZNF536, RPA4, HID1, SCAI, MCF2L, NUCB1, FCER1G, RBM12B, TMLHE, ZMAT4, CYBB, FAABTP, INSM1, PRKCE, SLC30A4, CCDC134, IL11, AGAP2, IFT22, PLA2G4B,
ARMC9, TUT1, CCR2, JPH2, CRISP1, KLRG1, PCDHGA11, TNF, IL12RB2, GRPR, GABRA3, DCHS2, CARD9, CXCR4, TBX21, ZKSCAN8, SLC16A8, GPR50, ACTL8, ABHD6, ANKRD10, SNTG2, TRAPPC6A, OVOL3, CACNA1C,
SIRT1, THOC6, ZFTA, KIR3DL1, ARHGAP22, SLC5A7, PNLIPRP1, PTK2B, SLC24A1, ZFPM1, HECW1, SGPP2, RGN, EMC10, AJAP1, SLC25A22, PTPRT, CLDN14, ZNF287, ACTN3, GPR25, DMPK, PRAMEF13, CLCN4, A4GALT,
FMO3, PADI1, ARHGDIG, EDA, BRINP1, SLC5A4, NPAS1, PAH, SCN9A, KCTD14, RABEP2, TIMP2, AMELY, ZNF423, BHLHE41, AMPH, CNKSR2, DNAAF3, CFAP410, GALNS, TESK2, HHIPL2, LY6G6F-LY6G6D, SLC6A5, ZNF816,
KIR3DL2, PLPPR4, PTPRN, TMEM121, P4HA1, ZNF235, SLC2A11, CNPY3-GNMT, TMEM161A, STAT5A, ABCA1, GSTA3, PLSCR2, SKI, RFX1, APOL1, TLX3, PON1, SOD3, OPRD1, ZNF862, FUT5, CAMKV, FBXO46, ZC2HC1C

Decreased expression (1000):
RGS2, KRT14, ANXA3, PLK2, SLC25A46, MSMO1, OAT, MYC, HSPB1, ASCC3, ACTR10, ORMDL2, IARS2, ZDHHC6, ACOT9, PYGL, JPT1, TUBB6, IARS1, CD58, MRPS16, HACD2, GTF2A2, UROS, PARP1,
SLC35F2, PPIC, IDI1, PSMG1, ELOVL6, SPRR1B, TIMM9, TXNDC9, G3BP1, HDAC2, MRPL3, MCUR1, ABCE1, LDHD, CCT4, EPRS1, YIF1A, ZBTB35, FSTL3, MPZL1, CAP1, PCNA, WDR43, DHX29, CAPZA1,
CAB39, PRELID3B, PRMT5, ANXA7, ADO, CEBPZ, SAR1B, CLTC, PRMT3, CSNK1A1, FASTKD3, CDK7, LAMC2, ARPP19, YME1L1, XPNPEP1, PNPO, RTRAF, TMEM165, SLC25A5, SLIRP, OXSM, STAMBP, SIGMAR1, TARBP1,
TSPAN3, BCAR3, LYPLA1, CCT3, COL17A1, NCOA4, VDAC1, XPO1, RNASE7, KRT81, BZW1, REEP5, MCTS1, TMEM267, KRT7, APEH, RHOC, S100A2, REXO2, S100A14, MST1R, STOM, MRPL42, MRPS7, COQ2,
PIGH, DCK, PSMD8, GFUS, TARS1, SPCS1, MELK, LOC128966597, KIF14, PPP2CA, HSP90AA1, DDX46, SET, FKBP3, UBE2A, CDC123, EMC6, POLR2I, UTP11, DUSP14, PSMA3, FGFBP1, DMAC2L, RXYLT1, WDR12,
H2AZ1, CLTB, MRPL39, SHOC2, VPS28, ENOPH1, ARF4, UBE2D3, MTHFD2, FHL2, SERPINE2, MAP4K4, CLOCK, NHP2, KRT6A, UBA3, SLC25A3, SKP1, TUBG1, ATOX1, RAI1, CTSC, DCTD, SH3D19, TSNAX,
CCT7, APOO, TGFBR2, BAG3, CLIC4, TM9SF3, RIOX2, POP5, EZH2, PDCD10, ATP6V1G1, EIF4E, UQCRC2, IL18, ITGA6, NDUFB3, SNX24, MEMO1, FTSJ1, KRT17, LRP10, CHPT1, RPRD1A, SLC30A9, CDC42SE1,
BICD2, CSK, SLC6A15, TFB2M, GPR87, MRPL33, KRT10, DNAJA1, MAP7D1, HACD3, EIF2S1, TIMM13, ZMPSTE24, UPF2, CSE1L, DDX10, RDH11, ID3, FABP5, RUVBL1, GGNBP2, CALM2, DCBLD2, CDK1, HNRNPF,
RTCB, PPA2, RALB, PITRM1, PPIP5K2, ABI1, MRPL12, UCK2, WSB2, ZBTB11, MEX3C, OXCT1, GCSH, AVPI1, EIF5, NNT, NPR2, DNM1L, ADRB2, BCL10, SMYD2, PPP2R2A, PRDX1, SPTLC1, HSPA8,
PDCD6IP, GPD1L, CMPK1, ITGB6, ATMIN, HIGD1A, CCDC6, TAGLN2, EAPP, SKIC8, SYNGAP1, SRPRB, SUB1, SPDL1, HNRNPR, CDKN3, VAMP8, INTS13, TMEM33, RSAD1, ASDURF, CLINT1, KIFBP, DNAJB1, KIN,
NEK7, IDE, UTP20, CAPNS1, NME1, ALDH1A3, KCTD3, LAPTM4B, KCNK1, F2RL1, GMPPB, NDUFB6, BLVRA, PCBD1, MICA, NOLC1, S100A3, CDK4, RPP40, ACY1, TMX1, RHOA, MAK16, DLGAP3, PFKP,
UBE2K, PSMA4, MYCBP, MTPAP, S100A8, ADGRE5, SLC22A5, ARL6IP5, BCAP29, WDR1, CSNK1G3, SOX15, SRMS, CMC2, TNFRSF12A, UQCR10, PCMT1, BHLHE40, MACF1, RMDN1, SUCLG2, TMEM14A, DSG2, BIRC2, S100A9,
LOC102724428, LSM4, ETFB, PSMB4, EBNA1BP2, KMT5A, ATP5MC1, RBBP7, TPM4, NETO2, CTPS1, ATP5PB, UBE3C, TRAPPC3, YWHAB, PBK, ARHGAP12, DHRS7, GSK3B, PPCS, XPOT, CDA, PIGF, MTDH, YTHDF2,
MAPKAP1, RAP1GDS1, NCBP2, MCL1, MID1IP1, PTGES, ATP5F1C, NUP37, CCNA2, DHTKD1, LUC7L3, MIS12, SPPL2A, DCTN3, TMSB4X, KPNA2, CRK, CCNI, SLC25A32, PIK3R4, PGM1, STOML2, PRSS2, SELENOT, TUBA1B,
BECN1, POLR2K, CD320, STN1, MRPS15, LOC112694756, S100A10, PRPF38B, ALDH18A1, SRSF2, HNRNPAB, CNIH1, SPRR1A, TASOR2, PITPNB, CHMP2B, SRSF3, NAA15, SRP72, ERGIC2, FDFT1, PCDHB11, NEDD8, ZNF207, UGCG,
UBE2E1, LOC124905557, NIT2, MGST3, IRX4, TAC4, MTIF2, POLD4, KRT16, DKK1, PPID, HEATR1, MVP, LARP1, LSM3, KIF5B, CDC25B, COX5A, GDI2, MOCS2, PSMD1, HSPD1, LAMB3, ZNF281, KIF23,
ARF1, EIF4G1, IDH3A, GDE1, CAPRIN1, ACSL3, LDLR, ITCH, GOLM1, CAPZB, HSPA4L, ZMYND11, TIPARP, HEBP1, CAV2, ACTG1, MAPKAPK2, VBP1, TMEM147, INPP4B, EFNB2, CYCS, HARS1, CAPN7, NRIP1,
UQCRFS1, LOC128125822, PSMD10, YWHAQ, ADIPOR2, CRLF3, GMFB, SLC25A16, TWF1, UBP1, HMGCS1, SLC25A24, SKIC3, NDFIP1, BOLA2B, RPS15A, LGR4, CGGBP1, HPRT1, PSME3, PSMA5, TMEM185B, ADI1, CDCA3, LGALSL,
EXOC5, HNRNPDL, RAN, HMOX2, SERBP1, CORO1C, TUBA1C, UBAP1, SPRR2B, SNRPD3, SMC4, PALLD, LANCL1, RWDD2B, RWDD1, NFKBIA, DLGAP5, CBX1, TSPYL1, SRFBP1, FLNA, COMMD3-BMI1, NME2, ANXA2, JTB,
TOR1AIP2, ALDH9A1, NOC3L, RAB4A, PPP3CA, FBXO7, PALS1, YAP1, BFAR, PTGES3, ARPC5L, PRRC1, DNAJC1, TOP2A, SSBP1, PPA1, TMOD3, NDUFS8, PPP4R1, HMGCR, PPP6C, ALG8, RBBP4, PHB1, RIOK2,
CHEK2, RANBP9, ANP32B, PFAS, ACTR2, PARP2, BOP1, GOLPH3, TCTA, CNRIP1, TSEN34, CSTA, HSD17B10, IGFBP6, NDUFA8, SUMF2, CBX3, RAD23B, SMAD2, FGD6, NAA35, DSTN, DCTN4, CD151, UBE2N,
DNAJC9, RPS6KA1, DENR, ATP5MC3, DSG3, HMMR, PDLIM2, ANKLE2, POLR3K, SNRPF, SACS, FRS2, FERMT1, GSTP1, RFK, RAB22A, HSPE1, SEC11A, IPO7, TRA2B, PRKAR1A, TTPAL, SNRPE, APPL2, PPP1R8,
VANGL1, PRPS2, CYP51A1, RPN2, GTF2H5, TIMM23, MCM10, FASTKD5, RNF11, ATP5IF1, PPCDC, IFRD2, CDC73, MPC1, PRKAG1, GALNT10, TIGAR, GRHPR, KIF2C, DPM2, PDS5A, LPIN1, PRPF4, EIF3I, POLR2G,
CHST11, EXO1, DCAF6, PLEK2, TOM1L1, SMIM10L1, BACE2, EIF3J, CCDC59, YRDC, ZC3H15, TMEM50B, ZDHHC24, PTPN12, DDTL, RAB5IF, PSMD14, TMA7, LGALS3BP, ZNF106, SPINT2, COMMD8, GNB1, HINT1, NDUFB1,
RNF14, VCPKMT, TOP1, GNAI3, SEH1L, DSC3, LINC02762, MARCHF7, IMPDH2, HSD17B7, LAMTOR2, DONSON, FN1, TGFBI, VMP1, TRAPPC8, UQCRQ, NDUFAF1, NRBF2, MRPS30, MACIR, MAD2L1, MKKS, PIGP, RHCG,
SLTM, WAC, ATP5PF, DHX15, GRSF1, GIN1, LAMTOR3, CYB561D2, PRDX4, PITX2, ETNK1, XPO7, BCLAF1, ACLY, CRCT1, IMPA2, SEC23A, TNFRSF10B, ELOVL1, UTP6, COLGALT1, ANP32E, NARS2, BAZ1A, HNRNPA2B1,
VAPA, POTEF, LRPAP1, SEC13, DHRS11, MRS2, FAM114A2, MRPL58, LIN7C, CENPS-CORT, LRBA, NOP16, DYNLT3, RNASEH2A, SNRPG, TAF9, TMEM168, CLIP1, CLPB, DARS2, ZZZ3, KPNB1, HAX1, EFEMP1, SNX17,
PTS, CEBPG, COMMD3, GNAI1, RAB11A, TEFM, RPS26, PSMD12, APEX1, RABGGTB, HMGB3, SUPT16H, CLNS1A, KRT6B, GUF1, DPM1, RBM4, IVL, TMCO1, SPOP, CRTAP, TMSB10, EGFR, LSM1, NAA10,
EIF1, HPS5, EHBP1, B2M, SORD, COASY, YAF2, CHD1, SGPL1, TUFM, SIX1, RPP25, CASP7, ADAM15, AKAP10, SLC39A6, PON2, ZNF146, SLC31A2, UTP3, ENDOG, ECHDC1, AIMP2, DCLRE1C, CENPA,
PSMB2, AKAP11, CNOT7, ACTR3, PSMD6, RPL39, BPNT2, GOLT1B, GART, SRRD, CNDP2, BTBD1, PRDX5, AFG3L2, RPP38, ANXA5, IBTK, PRSS3, NUP54, YWHAZ, TOR1AIP1, UBE2M, MARCHF5, PKP3, GJB3,
GNB2, LAMTOR5, EDF1, MGST2, PFDN1, ACTR1A, LARP7, RPL26L1, NELFB, LBR, CNBP, TRAM1, UBE2NL, COPB1, LRRC59, CREG1, SBNO1, LIPG, DENND10, BMAL1, GCNT1, MAPRE1, ENY2, SEC31A, ARPC1A,
MPHOSPH10, SERPINB1, GAPVD1, PPP1CA, UCHL5, AKIRIN1, EGR1, SOAT1, RETSAT, CCT5, CSTF3, WWTR1, ITGAE, ZWILCH, GUK1, CERS6, ASAP1, KANSL1, MAPK1IP1L, DDHD2, SDHC, F3, USO1, PRPF18, SRSF10,
AK2, IL32, KIAA0232, GPSM2, MKRN2, CCT6A, TACC3, FKBP1C, SUZ12, PRNP, ARL5A, NUCKS1, SLC25A36, COX6B1, NSA2, APRT, ZNF7, PRKAA1, SLC19A2, ACOT7, NMU, ENDOD1, TRIM32, CYTH1, CLCA2,
MIDEAS, METTL8, URI1, C1GALT1, ZNF750, SUSD6, LIMA1, TBCB, ATP6AP2, RRP15, CD24, C1QBP, ETF1, VAMP3, SCYL2, SNRNP25, LDHA, NME4, PLEC, RBFA, ZNHIT3, SMPDL3A, TMEM50A, SRSF6, SRP9,
SSNA1, TM2D3, POLA2, PTER, ADNP, CD164, CAMLG, RMI1, HAPSTR1, SMARCA5, ATP13A2, TMED7, GTF2H2C, SDHB, NUP43, MAPK1, JMJD1C, IL6ST, AK6, ZNF587B, ARPC5, UBC, CAPZA2, RSU1, SSR3,
NCK2, POLR2B, WDR82, ERH, GRB2, GATD3, EPHA2, NDC1, TM7SF3, CKS2, HACD1, YIPF5, ATP1B1, PANK3, NDUFS5, PRR15L, RACGAP1, ANAPC1, COMMD10, THAP1, TMBIM4, AP2B1, PHLDA2, RNF170, ATP5PO,
GPN3, RDX, MRPL19, TRIM16, HCFC2, GJB5, CHUK, DAAM1, PSMC6, LCMT2, TXLNA, EMC8, SNX2, PAICS, PUF60, ATP5F1B, PLP1, SLC46A3, AMMECR1, GALNT2, MTX1, ARMC1, CCL18, KRR1, GHITM,
ABCF3, CHMP7, STK25, NDUFC1, AGPAT5, KIF20A, IRAK1, SH3BGRL3, SGCB, MDH1, DKC1, WDR3, PI3, CHMP6, GMDS, FLG, TOP2B, ATP5F1A, FAM53C, C1GALT1C1, DTL, LYRM2, RPL36, VCP, GOLGA7,
DIMT1, ALG3, SSR1, YTHDF1, CEACAM6, GLIPR1, GEMIN2, PTGDS, UAP1, DDX5, EIF5B, LAMC1, PEBP1, GRAMD2B, ICE2, ADAM10, THOC2, DEPDC1, HDDC2, RPL36AL, NMD3, UBA2, RBM25, P3H4, SEMA3C,
TATDN2, MBOAT2, SLURP1, ELL2, ANKRD17, ZNF185, ATG3, EPCAM, RABAC1, NDUFS4, CALML5, AASDHPPT, PDSS1, TAF1D, TRIAP1, RABGGTA, TIPIN, USP6NL, MT2A, DCTPP1, INTS12, JPT2, NDUFA3, MRPS14, DHFR
